XPOT
Homo sapiens, CM4AI KOLF21J CRISPRi Gene Perturbation Atlas, Harmonizome

Up-regulated genes (233):
AANAT, AARS1, ABCA10, ACADVL, ACTA1, ACTR3C, ADGRA1, ALAS1, ALDH3B1, ALPK2, AMDHD1, ANKRD40CL, ANKRD62, APLNR, APRT, AQR, ARHGAP36, ARHGEF1, ARMC12, ARMCX5-GPRASP2, ARMH2, ATP10B, ATXN7L2, BHLHA15, BRDT,
BTNL8, C1orf162, CA9, CACNG3, CAGE1, CALCA, CALHM3, CAPN9, CARMIL3, CATSPER3, CCDC154, CCDC9B, CCER2, CDH6, CEACAM16, CFAP298, CFAP65, CFI, CHRNA2, CHRNA6, CIDEA, CLCN1, CLCNKA, COL19A1, COPZ2,
CPHXL2, CPSF4L, CSAG3, CST1, CTSB, CTTN, CYP27B1, CYP27C1, CYP2E1, CYP4F12, DPRX, DUSP16, EBF1, EDN2, ENTPD2, ERFL, FAM209A, FCER1G, FIGLA, FUNDC2, FYB2, GABARAP, GABRR3, GAD2, GAGE10,
GALR3, GATA3, GATA6, GBP3, GCSAM, GFAP, GIPC3, GK, GMEB2, GNGT2, GOLGA8R, GP1BA, GPR139, HACD2, HAPLN2, HHLA2, HLF, HNRNPA1L3, HOXB2, HPCAL4, HRG, HSD17B4, IFTAP, ILF2, IQCB1,
KCND3, KCNH4, KCNJ13, KIF12, KIFBP, KISS1, KLRF1, KRT222, KRT80, LCNL1, LDHC, LIPE, LIPJ, LITAFD, LOC122539214, LOC124902436, LPA, LRRC23, LRRTM1, LTAP1, LY6S, LY86, MDH1, MEIOSIN, MEOX1,
MESP1, MGA, MLH1, MSMP, MUSTN1, MYADML2, MYCN, NLGN4X, NOTUM, NPPB, NT5DC4, NT5M, NUDT17, NUDT2, NUPR1, OASL, OR14A16, OR2AG1, OR2B6, OTOR, OXGR1, P2RX1, P2RY2, P2RY8, PAFAH1B3,
PCDHAC2, PCDHGA11, PCDHGA8, PDE1B, PIK3R5, PITX1, PLAAT4, PLEK2, PLET1, PMP2, PNMA6A, PPP1R3A, PRAM1, PRKACA, PRKRIP1, PROC, PRTN3, PSMA4, PSMD2, RAB40A, RAC1, RAMACL, RASSF1, RD3, RGS21,
RIMS3, RIPPLY2, RNF187, ROPN1B, RPP21, SAMD11, SAPCD1, SDHAF1, SH2D1B, SH2D4B, SLC22A7, SLC24A4, SLC26A9, SLC2A7, SLC38A2, SLC46A2, SLC49A3, SLC49A4, SLC7A9, SLFN12L, SLX4IP, SMIM41, SNTN, SOX18, SPINT4,
SPPL2A, STARD6, SYCP2, TBC1D10C, TBC1D2B, TBX21, TCN1, TMEM120A, TMEM74B, TMEM86B, TMPRSS11F, TMPRSS12, TNFAIP6, TOX2, TRPC7, TSNAXIP1, TSPAN1, TTC16, TTC9B, TUBGCP6, UBE2U, UBTD2, UTS2B, VCX3A, VMO1,
VPS4A, WNT10A, WNT16, ZCCHC12, ZDHHC6, ZFP92, ZNF207, ZRANB1
